KNSTRN
Homo sapiens, CM4AI KOLF21J CRISPRi Gene Perturbation Atlas, Harmonizome

Up-regulated genes (210):
CLDN3, TAF15, LMOD2, IRF2BP1, TEKT4, HYKK, LILRB3, SLC66A2, PNLIPRP1, MZB1, LPCAT1, DRD2, CCDC116, PPDPFL, WASHC3, FAM209B, FAM220A, PADI1, ENTPD2, CABP4, NLRP6, SGCA, SRARP, ACE2, CACNB1,
ZC3H11B, SCNN1G, DGAT2L6, OR51M1, OARD1, PPP1R27, CHRNA9, LPA, OGT, DEFB4A, PPP6R3, MAPK11, ZNF547, THSD1, IRF5, P2RX3, CASP4, ROPN1L, SPNS3, RHOXF2B, ABCA13, AJUBA, BIN2, NDP, ZFYVE28,
ERAP2, PHC2, GPR21, PRKACA, KCND1, GBA3, NWD1, CASQ1, MRPS22, CCDC27, PLCH2, PRRC1, POTEJ, FARS2, CDH5, OGFOD2, NOP56, ACVR2A, EMCN, MAB21L1, CLDN22, PLN, NUTM2E, EPYC, OR1D2,
ARL13A, CHAD, LURAP1L, SIGLEC5, VIT, IBSP, ZNF704, FGFBP2, CAMK2B, ACADL, ATP1A1, MC1R, LEP, ARL3, DLL4, FOLR1, FUT3, ROPN1B, TXNDC8, MAMLD1, LRRC31, TTC36, TSPEAR, KMT2E, HPX,
PROM2, NAT16, THRSP, RIBC1, NPAS4, RASA4, PTGIR, BTN3A3, ASB5, HSD17B13, STX8, NXPE2, UBLCP1, CYP2E1, SPDEF, RGPD4, WFDC9, PTP4A1, SMIM17, CCDC87, CATSPERQ, LRRC63, PADI3, POU3F2, PHOX2A,
NDRG3, PLAAT4, CDH12, GRAP, HHLA1, KCNA6, SDR16C5, NLRP14, VTN, COX8A, ZNF282, CCDC198, HMX1, PITX3, F7, TPPP2, MOV10, GOLGA6A, RNF225, SAMD5, TAS2R19, ATP6V0D2, ZC3H11D, INHA, KCNK15,
CHUK, DCAF4L1, C18orf63, DNAJC5B, NPIPB8, HLA-DPA1, MOS, SPMIP10, SHF, CCDC159, PCDHGA7, AIPL1, ERVFRD-1, OR5A1, HBB, LRRC43, TASP1, HBA1, HMGB2, ASB9, POTEF, WDR93, SLC44A4, PELI2, TEX53,
REC114, ASTN2, KLK5, GOLGA8M, SCO1, WNT16, ITK, ESPNL, MPL, RNF222, IQSEC2, MRPL11, ALOX15B, ADGRA1, CTXN2, CARS1, TNFSF10, BFSP2, C9orf152, GJB3, UGT2B7, LHFPL7, KCNH3, NOS2, CBX4,
SWAP70, CHRNB2, ANKS4B, LDHD, MMP13, TCEA3, PIKFYVE, HP, CDCA5, F2R
